Organism: Homo sapiens
Source: Enrichr library LINCS L1000 Chem Pert
Set type: genes differentially expressed after treatment with a drug or compound
Resource: https://clue.io/

Up-regulated or higher (66):
- ABCD3 (ATP binding cassette subfamily D member 3)
- ADAM17 (ADAM metallopeptidase domain 17)
- AFF1 (ALF transcription elongation factor 1)
- AHCYL2 (adenosylhomocysteinase like 2)
- AK2 (adenylate kinase 2)
- ALDOA (aldolase, fructose-bisphosphate A)
- ANXA2P2 (annexin A2 pseudogene 2)
- ATP6AP2 (ATPase H+ transporting accessory protein 2)
- ATP6V0A1 (ATPase H+ transporting V0 subunit a1)
- BTG1 (BTG anti-proliferation factor 1)
- CCNC (cyclin C)
- CCND2 (cyclin D2)
- CDC45 (cell division cycle 45)
- CENPS (centromere protein S)
- CEP97 (centrosomal protein 97)
- CHML (CHM like Rab escort protein)
- CLCNKB (chloride voltage-gated channel Kb)
- CLDN18 (claudin 18)
- CLEC1B (C-type lectin domain family 1 member B)
- CLN5 (CLN5 lysosomal BMP synthase)
- CLOCK (clock circadian regulator)
- COPZ1 (coat protein complex I subunit zeta 1)
- CYP51A1 (cytochrome P450 family 51 subfamily A member 1)
- DNASE2 (deoxyribonuclease 2, lysosomal)
- DTNA (dystrobrevin alpha)
- ELAVL4 (ELAV like RNA binding protein 4)
- EPS15 (epidermal growth factor receptor pathway substrate 15)
- FLAD1 (flavin adenine dinucleotide synthetase 1)
- FRZB (frizzled related protein)
- GATA3 (GATA binding protein 3)
- GFAP (glial fibrillary acidic protein)
- GRWD1 (glutamate rich WD repeat containing 1)
- HACD3 (3-hydroxyacyl-CoA dehydratase 3)
- HAVCR1 (hepatitis A virus cellular receptor 1)
- HNRNPA3 (heterogeneous nuclear ribonucleoprotein A3)
- IFT81 (intraflagellar transport 81)
- IL27RA (interleukin 27 receptor subunit alpha)
- IQGAP1 (IQ motif containing GTPase activating protein 1)
- IQGAP2 (IQ motif containing GTPase activating protein 2)
- ITGA2 (integrin subunit alpha 2)
- ITGA8 (integrin subunit alpha 8)
- JUN (Jun proto-oncogene, AP-1 transcription factor subunit)
- LINC00472 (long independently transcribed non-coding RNA 472)
- MAPKBP1 (mitogen-activated protein kinase binding protein 1)
- MELK (maternal embryonic leucine zipper kinase)
- MFNG (MFNG O-fucosylpeptide 3-beta-N-acetylglucosaminyltransferase)
- MYCBP (MYC binding protein)
- NOC2L (NOC2 like nucleolar associated transcriptional repressor)
- NPHS1 (NPHS1 adhesion molecule, nephrin)
- NR2F6 (nuclear receptor subfamily 2 group F member 6)
- NR4A3 (nuclear receptor subfamily 4 group A member 3)
- NTRK3 (neurotrophic receptor tyrosine kinase 3)
- PGRMC1 (progesterone receptor membrane component 1)
- PRCP (prolylcarboxypeptidase)
- PRPSAP2 (phosphoribosyl pyrophosphate synthetase associated protein 2)
- RBMS1 (RNA binding motif single stranded interacting protein 1)
- RPAP1 (RNA polymerase II associated protein 1)
- SMYD3 (SET and MYND domain containing 3)
- TAF4 (TATA-box binding protein associated factor 4)
- TBC1D1 (TBC1 domain family member 1)
- TGFB2 (transforming growth factor beta 2)
- TLR5 (toll like receptor 5)
- UBR7 (ubiquitin protein ligase E3 component n-recognin 7)
- WASHC3 (WASH complex subunit 3)
- ZBTB24 (zinc finger and BTB domain containing 24)
- ZNF821 (zinc finger protein 821)

Down-regulated or lower (126):
- ACAA1 (acetyl-CoA acyltransferase 1)
- ADAM11 (ADAM metallopeptidase domain 11)
- ADGRE5 (adhesion G protein-coupled receptor E5)
- AGK (acylglycerol kinase)
- AICDA (activation induced cytidine deaminase)
- AP3S2 (adaptor related protein complex 3 subunit sigma 2)
- APOBEC3G (apolipoprotein B mRNA editing enzyme catalytic subunit 3G)
- APOE (apolipoprotein E)
- APRT (adenine phosphoribosyltransferase)
- ARID3B (AT-rich interaction domain 3B)
- ARID5B (AT-rich interaction domain 5B)
- ARSD (arylsulfatase D)
- ASB1 (ankyrin repeat and SOCS box containing 1)
- AUH (AU RNA binding methylglutaconyl-CoA hydratase)
- BABAM2 (BRISC and BRCA1 A complex member 2)
- BCAT2 (branched chain amino acid transaminase 2)
- BMP15 (bone morphogenetic protein 15)
- BSPRY (B-box and SPRY domain containing)
- CALM1 (calmodulin 1)
- CASP3 (caspase 3)
- CBR3 (carbonyl reductase 3)
- CCDC40 (coiled-coil domain 40 molecular ruler complex subunit)
- CCHCR1 (coiled-coil alpha-helical rod protein 1)
- CCR9 (C-C motif chemokine receptor 9)
- CD28 (CD28 molecule)
- CD63 (CD63 molecule)
- CD84 (CD84 molecule)
- CENPC (centromere protein C)
- CEP170 (centrosomal protein 170)
- CHIC2 (cysteine rich hydrophobic domain 2)
- CHMP6 (charged multivesicular body protein 6)
- CLASP2 (cytoplasmic linker associated protein 2)
- CLINT1 (clathrin interactor 1)
- CLPTM1 (CLPTM1 regulator of GABA type A receptor forward trafficking)
- CNOT6 (CCR4-NOT transcription complex subunit 6)
- COL10A1 (collagen type X alpha 1 chain)
- CORO1A (coronin 1A)
- CRIPT (CXXC repeat containing interactor of PDZ3 domain)
- CRY1 (cryptochrome circadian regulator 1)
- CSPP1 (centrosome and spindle pole associated protein 1)
- CTSD (cathepsin D)
- CYP4F11 (cytochrome P450 family 4 subfamily F member 11)
- DCAF8 (DDB1 and CUL4 associated factor 8)
- DDX19A (DEAD-box helicase 19A)
- DEPDC5 (DEP domain containing 5, GATOR1 subcomplex subunit)
- DHRS2 (dehydrogenase/reductase 2)
- DIP2A (DIP2 acetate--CoA ligase A)
- DMAC2L (distal membrane arm assembly component 2 like)
- DNAJA3 (DnaJ heat shock protein family (Hsp40) member A3)
- DOK4 (docking protein 4)
- DR1 (down-regulator of transcription 1)
- DSG2 (desmoglein 2)
- EAF2 (ELL associated factor 2)
- EGFR (epidermal growth factor receptor)
- EIF2B1 (eukaryotic translation initiation factor 2B subunit alpha)
- EML3 (EMAP like 3)
- ERC2 (ELKS/RAB6-interacting/CAST family member 2)
- ERVMER34-1 (endogenous retrovirus group MER34 member 1, envelope)
- FAM162A (family with sequence similarity 162 member A)
- FERMT2 (FERM domain containing kindlin 2)
- FKBP4 (FKBP prolyl isomerase 4)
- FPGS (folylpolyglutamate synthase)
- GDI2 (GDP dissociation inhibitor 2)
- GET1 (guided entry of tail-anchored proteins factor 1)
- HAND2 (heart and neural crest derivatives expressed 2)
- HFE (homeostatic iron regulator)
- HNRNPH2 (heterogeneous nuclear ribonucleoprotein H2)
- HOXD10 (homeobox D10)
- HROB (homologous recombination factor with OB-fold)
- IFT122 (intraflagellar transport 122)
- IGFBP1 (insulin like growth factor binding protein 1)
- ITFG2 (integrin alpha FG-GAP repeat containing 2)
- JADE2 (jade family PHD finger 2)
- JMJD6 (jumonji domain containing 6, arginine demethylase and lysine hydroxylase)
- KLHL21 (kelch like family member 21)
- LDLR (low density lipoprotein receptor)
- LST1 (leukocyte specific transcript 1)
- MTERF3 (mitochondrial transcription termination factor 3)
- MYO15B (myosin XVB)
- NNT (nicotinamide nucleotide transhydrogenase)
- NOSIP (nitric oxide synthase interacting protein)
- NPEPL1 (aminopeptidase like 1)
- NREP (neuronal regeneration related protein)
- NSUN7 (NOP2/Sun RNA methyltransferase family member 7)
- PEA15 (proliferation and apoptosis adaptor protein 15)
- PKLR (pyruvate kinase L/R)
- PLP1 (proteolipid protein 1)
- PLS3 (plastin 3)
- PLSCR2 (phospholipid scramblase 2)
- PLSCR4 (phospholipid scramblase 4)
- PLXDC1 (plexin domain containing 1)
- PLXNA1 (plexin A1)
- PLXNB1 (plexin B1)
- PODXL (podocalyxin like)
- PPP1R14B (protein phosphatase 1 regulatory inhibitor subunit 14B)
- PPP6R1 (protein phosphatase 6 regulatory subunit 1)
- PTK2B (protein tyrosine kinase 2 beta)
- RBM12B (RNA binding motif protein 12B)
- REEP4 (receptor accessory protein 4)
- RFPL2 (ret finger protein like 2)
- RFX1 (regulatory factor X1)
- RFX5 (regulatory factor X5)
- RNASEH2A (ribonuclease H2 subunit A)
- RREB1 (ras responsive element binding protein 1)
- SCP2 (sterol carrier protein 2)
- SIKE1 (suppressor of IKBKE 1)
- SLC22A1 (solute carrier family 22 member 1)
- SLC29A1 (solute carrier family 29 member 1 (Augustine blood group))
- SLC38A6 (solute carrier family 38 member 6)
- SLC38A7 (solute carrier family 38 member 7)
- SOD2 (superoxide dismutase 2)
- SPINK2 (serine peptidase inhibitor Kazal type 2)
- SPN (sialophorin)
- SQLE (squalene epoxidase)
- SRC (SRC proto-oncogene, non-receptor tyrosine kinase)
- SRGN (serglycin)
- SRPK3 (SRSF protein kinase 3)
- SSTR3 (somatostatin receptor 3)
- STAT3 (signal transducer and activator of transcription 3)
- STAT5B (signal transducer and activator of transcription 5B)
- TLCD3A (TLC domain containing 3A)
- TSPAN6 (tetraspanin 6)
- TSR3 (TSR3 ribosome maturation factor)
- WASHC5 (WASH complex subunit 5)
- ZNF10 (zinc finger protein 10)
- ZNF586 (zinc finger protein 586)

Set: CPC006 EFO27 6H-dorsomorphin dihydrochloride-10.0
